Organism: Homo sapiens
Source: Enrichr library LINCS L1000 Chem Pert
Set type: genes differentially expressed after treatment with a drug or compound
Resource: https://clue.io/

Up-regulated or higher (54):
- PTK2B (protein tyrosine kinase 2 beta)
- PHGDH (phosphoglycerate dehydrogenase)
- LOXL1 (lysyl oxidase like 1)
- PRKAG2 (protein kinase AMP-activated non-catalytic subunit gamma 2)
- GTSE1 (G2 and S-phase expressed 1)
- TRIM13 (tripartite motif containing 13)
- ANP32A (acidic nuclear phosphoprotein 32 family member A)
- ERLIN1 (ER lipid raft associated 1)
- SYNGR3 (synaptogyrin 3)
- CRY2 (cryptochrome circadian regulator 2)
- PTGES (prostaglandin E synthase)
- BATF (basic leucine zipper ATF-like transcription factor)
- DSG2 (desmoglein 2)
- DMWD (DM1 locus, WD repeat containing)
- ADCY2 (adenylate cyclase 2)
- POLD4 (DNA polymerase delta 4, accessory subunit)
- VWA7 (von Willebrand factor A domain containing 7)
- JUN (Jun proto-oncogene, AP-1 transcription factor subunit)
- CCDC144A (coiled-coil domain containing 144A)
- MCOLN1 (mucolipin TRP cation channel 1)
- ASRGL1 (asparaginase and isoaspartyl peptidase 1)
- SYK (spleen associated tyrosine kinase)
- APOE (apolipoprotein E)
- CDHR1 (cadherin related family member 1)
- CAT (catalase)
- GYS1 (glycogen synthase 1)
- SNCA (synuclein alpha)
- CBLL1 (Cbl proto-oncogene like 1)
- HEMK1 (HemK methyltransferase 1, mitochondrial release factors N(5)-glutamine)
- FRZB (frizzled related protein)
- PLS1 (plastin 1)
- CCL25 (C-C motif chemokine ligand 25)
- SMC1A (structural maintenance of chromosomes 1A)
- CDH3 (cadherin 3)
- ADH5 (alcohol dehydrogenase 5 (class III), chi polypeptide)
- BTF3P11 (basic transcription factor 3 pseudogene 11)
- C2CD5 (C2 calcium dependent domain containing 5)
- EPOR (erythropoietin receptor)
- PKP3 (plakophilin 3)
- EPN2 (epsin 2)
- CA14 (carbonic anhydrase 14)
- MNAT1 (MNAT1 component of CDK activating kinase)
- MAIP1 (matrix AAA peptidase interacting protein 1)
- ZNF839 (zinc finger protein 839)
- CACYBP (calcyclin binding protein)
- NAXD (NAD(P)HX dehydratase)
- NOTCH1 (notch receptor 1)
- DRD2 (dopamine receptor D2)
- MVB12B (multivesicular body subunit 12B)
- EDA (ectodysplasin A)
- ZNRF4 (zinc and ring finger 4)
- CEP76 (centrosomal protein 76)
- CBFA2T2 (CBFA2/RUNX1 partner transcriptional co-repressor 2)
- DCAF10 (DDB1 and CUL4 associated factor 10)

Down-regulated or lower (11):
ALDH9A1, ALDOA, AURKA, BRAP, CCDC15, CLEC1B, EGFR, FKBP4, MTCL1, NPR2, SPAG7

Set: CPC006 HT29 6H-sid 26681509-88.8
